CPC004 VCAP 6H-exemestane-10.0
Homo sapiens, Enrichr library LINCS L1000 Chem Pert

Set type: genes differentially expressed after treatment with a drug or compound
Resource: https://clue.io/

Up-regulated or higher (81):
- APOE (apolipoprotein E)
- PSMC6 (proteasome 26S subunit, ATPase 6)
- GAR1 (GAR1 ribonucleoprotein)
- BCAT1 (branched chain amino acid transaminase 1)
- CDK5R1 (cyclin dependent kinase 5 regulatory subunit 1)
- FRZB (frizzled related protein)
- ZNF862 (zinc finger protein 862)
- GPR161 (G protein-coupled receptor 161)
- CFH (complement factor H)
- CAPN1 (calpain 1)
- ABI2 (abl interactor 2)
- ABCA5 (ATP binding cassette subfamily A member 5)
- GP2 (glycoprotein 2)
- BLK (BLK proto-oncogene, Src family tyrosine kinase)
- GK2 (glycerol kinase 2)
- ANK1 (ankyrin 1)
- CYLD (CYLD lysine 63 deubiquitinase)
- RAB11B (RAB11B, member RAS oncogene family)
- GSTZ1 (glutathione S-transferase zeta 1)
- CENPM (centromere protein M)
- BBX (BBX high mobility group box domain containing)
- ATP11B (ATPase phospholipid transporting 11B (putative))
- RASGRF1 (Ras protein specific guanine nucleotide releasing factor 1)
- DNAJC4 (DnaJ heat shock protein family (Hsp40) member C4)
- PLS1 (plastin 1)
- HHEX (hematopoietically expressed homeobox)
- ATF7IP (activating transcription factor 7 interacting protein)
- EHD1 (EH domain containing 1)
- CASP6 (caspase 6)
- GINS3 (GINS complex subunit 3)
- RETREG2 (reticulophagy regulator family member 2)
- LYRM1 (LYR motif containing 1)
- EP300 (EP300 lysine acetyltransferase)
- ARFIP1 (ARF interacting protein 1)
- HEXA (hexosaminidase subunit alpha)
- PTK2B (protein tyrosine kinase 2 beta)
- DHRS2 (dehydrogenase/reductase 2)
- CPS1-IT1 (CPS1 intronic transcript 1)
- DSG2 (desmoglein 2)
- CD81 (CD81 molecule)
- DNAH17 (dynein axonemal heavy chain 17)
- DCUN1D4 (defective in cullin neddylation 1 domain containing 4)
- AGK (acylglycerol kinase)
- BRCA2 (BRCA2 DNA repair associated)
- ADH5 (alcohol dehydrogenase 5 (class III), chi polypeptide)
- ASGR2 (asialoglycoprotein receptor 2)
- PRB1 (proline rich protein BstNI subfamily 1)
- MBNL1 (muscleblind like splicing regulator 1)
- AMDHD2 (amidohydrolase domain containing 2)
- ANKRD12 (ankyrin repeat domain 12)
- CCHCR1 (coiled-coil alpha-helical rod protein 1)
- ACSBG1 (acyl-CoA synthetase bubblegum family member 1)
- APOC4 (apolipoprotein C4)
- NPRL3 (NPR3 like, GATOR1 complex subunit)
- ESRRB (estrogen related receptor beta)
- CLN3 (CLN3 lysosomal/endosomal transmembrane protein, battenin)
- CA12 (carbonic anhydrase 12)
- APBB2 (amyloid beta precursor protein binding family B member 2)
- CCDC144A (coiled-coil domain containing 144A)
- BTG3 (BTG anti-proliferation factor 3)
- RAB27A (RAB27A, member RAS oncogene family)
- AKT3 (AKT serine/threonine kinase 3)
- AFF3 (ALF transcription elongation factor 3)
- PAK6 (p21 (RAC1) activated kinase 6)
- TRAPPC6A (trafficking protein particle complex subunit 6A)
- ZNF91 (zinc finger protein 91)
- CASKIN2 (CASK interacting protein 2)
- APEH (acylaminoacyl-peptide hydrolase)
- ATP2C1 (ATPase secretory pathway Ca2+ transporting 1)
- AAGAB (alpha and gamma adaptin binding protein)
- CYP2C9 (cytochrome P450 family 2 subfamily C member 9)
- ARHGAP28 (Rho GTPase activating protein 28)
- APOD (apolipoprotein D)
- NCK2 (NCK adaptor protein 2)
- PIGH (phosphatidylinositol glycan anchor biosynthesis class H)
- PSMD9 (proteasome 26S subunit, non-ATPase 9)
- IFT81 (intraflagellar transport 81)
- ABL1 (ABL proto-oncogene 1, non-receptor tyrosine kinase)
- ARID5B (AT-rich interaction domain 5B)
- ATP5MG (ATP synthase membrane subunit g)
- ARFGAP2 (ARF GTPase activating protein 2)

Down-regulated or lower (64):
- NPAS2 (neuronal PAS domain protein 2)
- PATJ (PATJ crumbs cell polarity complex component)
- NHLRC2 (NHL repeat containing 2)
- ITGBL1 (integrin subunit beta like 1)
- NEU2 (neuraminidase 2)
- CD33 (CD33 molecule)
- PSMG1 (proteasome assembly chaperone 1)
- BUB1 (BUB1 mitotic checkpoint serine/threonine kinase)
- SMNDC1 (survival motor neuron domain containing 1)
- BEX4 (brain expressed X-linked 4)
- DTNA (dystrobrevin alpha)
- SKIC2 (SKI2 subunit of superkiller complex)
- POU3F2 (POU class 3 homeobox 2)
- HAVCR1 (hepatitis A virus cellular receptor 1)
- UCP3 (uncoupling protein 3)
- CDKN2D (cyclin dependent kinase inhibitor 2D)
- REEP5 (receptor accessory protein 5)
- PRKACA (protein kinase cAMP-activated catalytic subunit alpha)
- MRPL19 (mitochondrial ribosomal protein L19)
- RPA1 (replication protein A1)
- REEP4 (receptor accessory protein 4)
- DOP1A (DOP1 leucine zipper like protein A)
- RBM6 (RNA binding motif protein 6)
- KRTAP2-4 (keratin associated protein 2-4)
- NUDT7 (nudix hydrolase 7)
- FKBP4 (FKBP prolyl isomerase 4)
- NRIP3 (nuclear receptor interacting protein 3)
- AKT1 (AKT serine/threonine kinase 1)
- PRAMEF12 (PRAME family member 12)
- CWH43 (cell wall biogenesis 43 C-terminal homolog)
- GFPT1 (glutamine--fructose-6-phosphate transaminase 1)
- NPR2 (natriuretic peptide receptor 2)
- LPGAT1 (lysophosphatidylglycerol acyltransferase 1)
- ACTB (actin beta)
- GABRE (gamma-aminobutyric acid type A receptor subunit epsilon)
- PTPRO (protein tyrosine phosphatase receptor type O)
- HOXA10 (homeobox A10)
- PCMT1 (protein-L-isoaspartate (D-aspartate) O-methyltransferase)
- EMC6 (ER membrane protein complex subunit 6)
- ANGPTL4 (angiopoietin like 4)
- NALF2 (NALCN channel auxiliary factor 2)
- MBD3 (methyl-CpG binding domain protein 3)
- PRAMEF11 (PRAME family member 11)
- ALDH7A1 (aldehyde dehydrogenase 7 family member A1)
- CPNE6 (copine 6)
- NRAS (NRAS proto-oncogene, GTPase)
- ASS1 (argininosuccinate synthase 1)
- GM2A (ganglioside GM2 activator)
- ERP44 (endoplasmic reticulum protein 44)
- TAF6 (TATA-box binding protein associated factor 6)
- TCF12 (transcription factor 12)
- VARS1 (valyl-tRNA synthetase 1)
- XBP1 (X-box binding protein 1)
- ICAM3 (intercellular adhesion molecule 3)
- ZNF148 (zinc finger protein 148)
- ADM (adrenomedullin)
- COCH (cochlin)
- TMEM97 (transmembrane protein 97)
- CTNNA1 (catenin alpha 1)
- RREB1 (ras responsive element binding protein 1)
- PLEKHH3 (pleckstrin homology, MyTH4 and FERM domain containing H3)
- ATXN10 (ataxin 10)
- RECK (reversion inducing cysteine rich protein with kazal motifs)
- FBLN1 (fibulin 1)
